Organism: Homo sapiens
Source: Harmonizome dataset DeepCoverMOA Drug Mechanisms of Action
Set type: drug perturbation
Association: gene-small molecule associations by differential expression of gene following small molecule perturbation
Measurement: protein expression by mass spectrometry

High expression (98):
- PDCD4 (programmed cell death 4)
- NBR1 (NBR1 autophagy cargo receptor)
- TSPAN3 (tetraspanin 3)
- DEPTOR (DEP domain containing MTOR interacting protein)
- FGFBP1 (fibroblast growth factor binding protein 1)
- ALDH3B1 (aldehyde dehydrogenase 3 family member B1)
- NR4A2 (nuclear receptor subfamily 4 group A member 2)
- NDFIP1 (Nedd4 family interacting protein 1)
- TMT1A (thiol methyltransferase 1A)
- F10 (coagulation factor X)
- CEMIP (cell migration inducing hyaluronidase 1)
- SAXO6 (stabilizer of axonemal microtubules 6)
- LRP10 (LDL receptor related protein 10)
- TMEM59 (transmembrane protein 59)
- VSIR (V-set immunoregulatory receptor)
- ITM2C (integral membrane protein 2C)
- CYP24A1 (cytochrome P450 family 24 subfamily A member 1)
- TRIM2 (tripartite motif containing 2)
- ARSG (arylsulfatase G)
- CD63 (CD63 molecule)
- SLC38A2 (solute carrier family 38 member 2)
- COQ8A (coenzyme Q8A)
- PBXIP1 (PBX homeobox interacting protein 1)
- NCOA4 (nuclear receptor coactivator 4)
- ARID5B (AT-rich interaction domain 5B)
- TAX1BP1 (Tax1 binding protein 1)
- APOB (apolipoprotein B)
- TRIM29 (tripartite motif containing 29)
- CLK1 (CDC like kinase 1)
- P2RX4 (purinergic receptor P2X 4)
- OLFM2 (olfactomedin 2)
- FZD2 (frizzled class receptor 2)
- CLSTN3 (calsyntenin 3)
- MARCKS (myristoylated alanine rich protein kinase C substrate)
- GRN (granulin precursor)
- GRB7 (growth factor receptor bound protein 7)
- ISYNA1 (inositol-3-phosphate synthase 1)
- OPTN (optineurin)
- LTBP3 (latent transforming growth factor beta binding protein 3)
- IL6ST (interleukin 6 cytokine family signal transducer)
- ITM2B (integral membrane protein 2B)
- FBXL20 (F-box and leucine rich repeat protein 20)
- KDM4D (lysine demethylase 4D)
- IRF9 (interferon regulatory factor 9)
- CLK4 (CDC like kinase 4)
- ZBTB38 (zinc finger and BTB domain containing 38)
- PPL (periplakin)
- RTN2 (reticulon 2)
- RBL2 (RB transcriptional corepressor like 2)
- ELF3 (E74 like ETS transcription factor 3)
- PTP4A1 (protein tyrosine phosphatase 4A1)
- CDKN1B (cyclin dependent kinase inhibitor 1B)
- PAH (phenylalanine hydroxylase)
- SERINC5 (serine incorporator 5)
- AGFG2 (ArfGAP with FG repeats 2)
- PEX7 (peroxisomal biogenesis factor 7)
- H1-10 (H1.10 linker histone)
- NDFIP2 (Nedd4 family interacting protein 2)
- TFDP2 (transcription factor Dp-2)
- PCMTD2 (protein-L-isoaspartate (D-aspartate) O-methyltransferase domain containing 2)
- PSAP (prosaposin)
- CAV1 (caveolin 1)
- MAN1A1 (mannosidase alpha class 1A member 1)
- TMSB10 (thymosin beta 10)
- KANK3 (KN motif and ankyrin repeat domains 3)
- DES (desmin)
- ELF1 (E74 like ETS transcription factor 1)
- SDCBP (syndecan binding protein)
- ANKRD36C (ankyrin repeat domain 36C)
- H6PD (hexose-6-phosphate dehydrogenase/glucose 1-dehydrogenase)
- PLCD1 (phospholipase C delta 1)
- PNPLA2 (patatin like domain 2, triacylglycerol lipase)
- INPP5J (inositol polyphosphate-5-phosphatase J)
- CDA (cytidine deaminase)
- SLC17A5 (solute carrier family 17 member 5)
- ZNF236 (zinc finger protein 236)
- PLSCR3 (phospholipid scramblase 3)
- DDB2 (damage specific DNA binding protein 2)
- S100A4 (S100 calcium binding protein A4)
- PCSK9 (proprotein convertase subtilisin/kexin type 9)
- LAMB2 (laminin subunit beta 2)
- KICS2 (KICSTOR subunit 2)
- ARG2 (arginase 2)
- TEP1 (telomerase associated protein 1)
- GPRC5C (G protein-coupled receptor class C group 5 member C)
- CHSY3 (chondroitin sulfate synthase 3)
- GNAI1 (G protein subunit alpha i1)
- SYTL1 (synaptotagmin like 1)
- PTTG1IP (PTTG1 interacting protein)
- RNASET2 (ribonuclease T2)
- MSRB2 (methionine sulfoxide reductase B2)
- IFNGR1 (interferon gamma receptor 1)
- ALDH6A1 (aldehyde dehydrogenase 6 family member A1)
- IRS2 (insulin receptor substrate 2)
- GALT (galactose-1-phosphate uridylyltransferase)
- PLD3 (phospholipase D family member 3)
- ADAM10 (ADAM metallopeptidase domain 10)
- GAB1 (GRB2 associated binding protein 1)

Low expression (99):
CDC20, ODC1, RRM2, CCNB1, BUB1, UBE2S, CDC6, PLK1, AMD1, CCNA2, PCLAF, SACK1D, STC2, TOP2A, NET1, AEN, SGO2, BCAR3, CLSPN, PTTG1, FOSL1, CDC25A, KNSTRN, CDCA3, SPC24,
CENPE, SAPCD2, GMNN, RIPK4, DONSON, UBE2C, IER2, MCM10, GAS2L3, ARHGAP11A, KIF20B, CEP72, SPAG5, KIF11, KIF22, NABP1, ZRANB1, DIAPH3, RAD51, ZSCAN29, BUB1B, GTSE1, PDSS1, AURKB, KNL1,
CCNB2, TK1, KIF2C, HMMR, KPNA2, CKAP2L, SLC7A11, ESPL1, UBE2T, CDCA2, TNFRSF12A, DLGAP5, FOXM1, PBK, SHCBP1, CENPF, ANLN, TACC3, SASS6, CDCA8, FBXO5, EXO1, CDC7, OSGIN1, CDCA5,
CEBPB, KIF18B, TTK, OBI1, PRR11, SMTN, KIF20A, AURKA, DNA2, TPX2, ZNF507, ARHGAP19, WDR76, CIP2A, F3, JUN, CADPS, NOCT, SESN2, TYMS, B4GALNT1, RASSF1, ATAD2, ADAM19

Gene list: CCT128930
Link: https://pubchem.ncbi.nlm.nih.gov/compound/17751819
